Up-regulated Genes In Cortex Of 6 Mon HD Q175 Mice Vs Q20 PMID26900923
Mus musculus, Enrichr library HDSigDB Mouse 2021

Study: PMID:26900923
Set type: gene signatures collected for Huntington's disease research
Resource: https://www.hdinhd.org/

Genes (768):
Aars2, Aatk, Abca2, Abca7, Abcb8, Abcd4, Abcg4, Abl1, Acadm, Acadvl, Acot1, Acot7, Acp6, Acy3, Adam15, Adamts2, Adck5, Adgrg2, Adgrl2, Adprh, Afmid, Aif1, Aim2, Aip, Akr1a1,
Akt1, Aldh3a2, Alox5ap, Aloxe3, Anapc2, Anapc5, Ankrd24, Ankrd27, Anln, Antkmt, Anxa5, Apbb1ip, Apod, Arhgap23, Arhgdia, Arhgdig, Arhgef1, Arhgef10, Arl10, Armcx2, Arnt, Arrdc1, Arsa, Arsb, Ascc2,
Ash2l, Asl, Atad2b, Atat1, Atg16l2, Atg2a, Atg9b, Atp10d, Atp11a, Atp13a1, Atp13a2, Atp9a, Atxn2l, Aup1, B2m, B3gat1, Bag6, Bean1, Begain, Bex1, Bhlhe22, Bicra, Bin2, Bloc1s3, Bnip2,
Brf1, Bub3, C1qa, C1qb, C1qc, Calcoco1, Camsap3, Capn3, Capn5, Capns1, Card19, Carhsp1, Carmil3, Cars2, Caskin2, Cbr1, Cbx4, Cbx7, Cbx8, Cc2d1a, Ccdc106, Ccdc107, Ccdc124, Ccdc22, Ccdc71,
Ccnl2, Cd37, Cd82, Cdc23, Cdc42bpb, Cdh20, Cdk10, Cdk18, Cenpb, Cenpt, Cenpv, Cep131, Cep250, Cerox1, Cfap410, Cgn, Chd3, Chdh, Chl1, Chuk, Cib2, Cilk1, Cited2, Clasrp, Clcn7,
Cldn14, Clpb, Cmpk2, Cmtm3, Cnnm3, Cntn6, Cog1, Col11a1, Col12a1, Col16a1, Col2a1, Col4a2, Col5a3, Col6a2, Colgalt1, Commd7, Cope, Coq6, Coro1b, Coro7, Cox14, Cox4i1, Cox6a1, Cox6b1, Cpox,
Cpt1c, Cracd, Crebzf, Crocc, Crybb1, Crybb3, Csf1r, Csf2ra, Ctbp1, Ctnna1, Ctsf, Ctss, Ctxn2, Cuedc1, Cx3cr1, Cyp27a1, Cyth1, Czib, Dancr, Dazap1, Dclk2, Dcps, Dctn1, Dda1, Ddc,
Ddrgk1, Ddx5, Dennd1a, Dgka, Dhrs1, Dhx57, Dixdc1, Dmap1, Dmwd, Dock6, Dock9, Dok7, Dpyd, Dpysl3, Dpysl4, Dsel, Dtx3, Dus2, Dus3l, Dusp15, Dvl1, Dync1i2, Dzip1, E2f2, Ebf4,
Ebpl, Ech1, Echdc2, Eci3, Eda2r, Eef1a1, Eef1d, Eef2, Eefsec, Efnb2, Ehbp1l1, Ehmt2, Eid2, Eif6, Elavl3, Emc9, Emid1, Emilin2, Eml1, Enkur, Enpp6, Ercc2, Ergic3, Evi2a, Evi5l,
Ewsr1, Exd2, Exoc7, Exosc10, Exosc4, Fah, Fahd2a, Fam110b, Fam124a, Fam171a2, Fam219b, Fam53a, Fancg, Fbf1, Fbl, Fbxl6, Fbxo41, Fbxo44, Fbxw9, Fez2, Fgf1, Fgf10, Fibp, Fkbp14, Flii,
Flot1, Flot2, Fmo1, Folh1, Foxg1, Foxo4, Frmd4b, Fsd1, Fus, Fuz, Fyco1, G6pc3, Gadd45gip1, Galnt11, Galnt6, Gap43, Gas5, Gcdh, Gdf10, Gemin7, Gfra4, Gga1, Gjb1, Gjc2, Gmppa,
Gna15, Gnai2, Gng10, Gng11, Gng3, Gng8, Gnptg, Gpaa1, Gpc5, Gpd2, Gpr137, Gpr27, Gpr62, Gpr85, Gprasp2, Gpx1, Gramd1a, Grb14, Grhpr, Grk4, Grk6, Grn, Gspt2, Gtf2i, Gtf3c1,
Gtpbp6, Guk1, H2aj, Hadha, Haghl, Hars2, Hbs1l, Hcls1, Hcn3, Hexb, Hhip, Hip1r, Hk1, Hmces, Hnrnpm, Hook2, Hpgd, Htra2, Iah1, Icam5, Idnk, Igsf8, Il12rb1, Il17rb, Ilkap,
Imp3, Ing4, Ints1, Ints4, Ip6k1, Irf2bp1, Irf7, Islr2, Itgam, Itgb4, Itm2b, Izumo4, Jakmip1, Josd2, Kat5, Kat8, Kcp, Keap1, Kiss1r, Klc4, Klhl17, Klhl4, Klhl5, Klk8, Kndc1,
Kptn, L1cam, L3mbtl3, Lamtor4, Laptm5, Lcp1, Lefty2, Leng8, Letm2, Lgals8, Lgi3, Limk2, Lipe, Lmtk3, Lonp1, Lpcat2, Lrrc42, Lrrc45, Lrrn1, Lrrn3, Lrwd1, Ltbp4, Ly6h, Lztr1, Lzts2,
Macrod1, Maf1, Mag, Man1b1, Man2c1, Map2k2, Map3k10, Map4k1, Map4k4, Mapk3, Mapk8ip1, Mapk8ip2, Marchf2, Marchf8, Marcks, Mast1, Matk, Med16, Med24, Megf8, Met, Mettl26, Mgat1, Mib2, Micos13,
Mief2, Mif, Mif4gd, Miga2, Mindy1, Mon1a, Morn4, Mov10, Mpnd, Mrgpre, Mrpl38, Mrpl52, Mrps10, Mrps12, Mrps24, Msantd2, Msrb2, Msto1, Mta3, Mturn, Mus81, Myl6b, Myo1h, Nacad, Nagk,
Ncam1, Nde1, Ndst3, Ndufa8, Ndufb9, Ndufc1, Nenf, Nfe2l3, Nhej1, Nipal3, Nisch, Nmbr, Nod1, Nop53, Nphp1, Npr2, Nr1h2, Nrbp2, Nt5c, Ntsr1, Nudcd1, Nudt13, Nudt9, Numa1, Nup133,
Nup93, Nyap1, Ocel1, Olig1, Olig2, Onecut2, Osgep, Otud7b, Oxa1l, P2rx7, P4ha3, Pabpn1, Pafah1b3, Pald1, Palm, Pank4, Panx2, Papss1, Parp12, Paxip1, Pcbd2, Pcbp4, Pccb, Pcdh10, Pcdh11x,
Pcdh8, Pcdhga9, Pced1a, Pck2, Pcyt1b, Pde3b, Pdpn, Pdzrn4, Pex16, Pex6, Pfas, Pfpl, Phc1, Phf1, Pigo, Pik3cd, Pitpnm1, Pkd1l3, Pkd2, Plcz1, Pld1, Pld4, Plekhb1, Plekhm2, Plod3,
Plpp2, Plppr2, Plppr3, Plscr3, Plxna3, Plxnb3, Pnma3, Pnpla6, Pofut1, Polr2a, Polr2m, Polr3a, Pomt1, Pon2, Ppox, Ppp1r14a, Ppp1r16a, Prdm8, Prkn, Prmt2, Prpf40b, Prpsap1, Prrc2a, Prrg1, Prss16,
Prxl2b, Psat1, Psmd3, Psme1, Ptov1, Ptpa, Ptpdc1, Ptpn6, Pts, Puf60, Pusl1, Pxn, Qsox1, Rab1b, Rab24, Rab9b, Rabac1, Rabggta, Racgap1, Rack1, Rasal1, Rbl2, Rbm28, Rdx, Rexo1,
Rfx1, Rgl2, Rgs13, Rgs19, Rgsl1, Rhbdd3, Rhbdl1, Ric8a, Rnase4, Rnaseh2c, Rnf112, Rnf123, Rnf135, Rnf151, Rnf215, Rnf43, Rngtt, Rnpep, Romo1, Rpl13a, Rpl14, Rpl18, Rpl37rt, Rpl39, Rpl8,
Rplp0, Rplp1rt, Rplp2-ps1, Rprm, Rps15, Rps19, Rps2, Rps20, Rps21, Rps26, Rps3, Rps5, Rps6kb2, Rps6kc1, Rps9, Rpusd3, Rsrp1, Rtn2, Rtp4, Rufy1, Rundc3a, Rusc2, S100a13, S100b, Safb2,
Samd14, Samhd1, Samm50, Sap30l, Sbf2, Scap, Scaper, Scart1, Scg5, Scml4, Scn3b, Scrib, Sdccag8, Selenom, Selplg, Sema6c, Sfmbt2, Sfrp1, Sgcb, Sharpin, Shmt2, Shroom1, Sirt2, Sirt7, Skap2,
Sla, Slc13a1, Slc18b1, Slc1a6, Slc25a27, Slc25a38, Slc26a11, Slc27a1, Slc2a5, Slc44a2, Slc45a3, Slc4a3, Slc6a15, Slc75a1, Slit1, Slitrk5, Slitrk6, Smc2, Smim10l2a, Smyd5, Snapin, Snd1, Snhg3, Snrnp70, Snrpa,
Snrpb, Snx11, Snx12, Snx15, Snx32, Spata32, Spg7, Sphk2, Spire2, Spr, Spred3, Srebf1, Srrt, Srsf11, Srsf2, Srsf4, Srsf6, Ssr4, Sstr1, St6galnac6, Stat1, Stat6, Sting1, Stk16, Stmn2,
Stoml1, Stx16, Sugp1, Sync, Syngr3, Tacc2, Taf15, Tbc1d9b, Tbcb, Tbcc, Tbkbp1, Tbl3, Tcea2, Tcf12, Tektl1, Telo2, Terf2ip, Tesk1, Tfap2d, Tfpt, Tfr2, Tia1, Tjp2, Tmc3, Tmc6,
Tmcc2, Tmcc3, Tmem119, Tmem121, Tmem131l, Tmem144, Tmem150a, Tmem177, Tmem191, Tmem200c, Tmem80, Tmprss5, Tnk2, Tns3, Tomm40l, Tonsl, Trappc14, Trem2, Trir, Trnau1ap, Tsc2, Ttc17, Tubb2a, Tusc1, Txnrd2,
Tyk2, U2af2, Ubxn6, Uchl1, Uckl1, Unc93b1, Uros, Use1, Usp11, Usp48, Vav3, Vill, Vim, Vps35l, Vps51, Vps72, Vps8, Wdr13, Wdr59, Wdr83, Wdsub1, Wiz, Wnt3, Wrnip1, Wsb1,
Wt1, Xaf1, Ydjc, Yeats4, Ypel1, Zbtb7b, Zc3h7b, Zcchc12, Zcchc24, Zdhhc1, Zdhhc14, Zer1, Zfas1, Zfp57, Zfr2, Zfta, Znhit1, Znrd2
